Berberine (chloride hydrate)_HOP62
Homo sapiens, Harmonizome dataset Tahoe Therapeutics Tahoe 100M Perturbation Atlas

Berberine (chloride hydrate) perturbation in HOP62 cell line (Tahoe Therapeutics)

Set type: drug perturbation
Association: gene-drug perturbation associations by differential expression of gene following drug perturbation
Measurement: gene expression by RNA-seq

Increased expression (100):
- UACA (uveal autoantigen with coiled-coil domains and ankyrin repeats)
- PLOD2 (procollagen-lysine,2-oxoglutarate 5-dioxygenase 2)
- GBE1 (1,4-alpha-glucan branching enzyme 1)
- ERRFI1 (ERBB receptor feedback inhibitor 1)
- ASPH (aspartate beta-hydroxylase)
- CD44 (CD44 molecule (IN blood group))
- HMGA2 (high mobility group AT-hook 2)
- COL6A3 (collagen type VI alpha 3 chain)
- HSP90AB1 (heat shock protein 90 alpha family class B member 1)
- KCNMA1 (potassium calcium-activated channel subfamily M alpha 1)
- MAP4K4 (mitogen-activated protein kinase kinase kinase kinase 4)
- COL5A1 (collagen type V alpha 1 chain)
- TRIO (trio Rho guanine nucleotide exchange factor)
- DCBLD2 (discoidin, CUB and LCCL domain containing 2)
- AGAP1 (ArfGAP with GTPase domain, ankyrin repeat and PH domain 1)
- AHNAK (AHNAK nucleoprotein)
- PPFIBP1 (PPFIB scaffold protein 1)
- DST (dystonin)
- MYO10 (myosin X)
- SEPTIN9 (septin 9)
- AKAP12 (A-kinase anchoring protein 12)
- SIPA1L1 (signal induced proliferation associated 1 like 1)
- NAV1 (neuron navigator 1)
- FNDC3B (fibronectin type III domain containing 3B)
- AXL (AXL receptor tyrosine kinase)
- VEGFA (vascular endothelial growth factor A)
- SIPA1L3 (signal induced proliferation associated 1 like 3)
- GLIS3 (GLIS family zinc finger 3)
- MYH9 (myosin heavy chain 9)
- HSP90AA1 (heat shock protein 90 alpha family class A member 1)
- PITPNC1 (phosphatidylinositol transfer protein cytoplasmic 1)
- PTPRM (protein tyrosine phosphatase receptor type M)
- SMAD3 (SMAD family member 3)
- CDCP1 (CUB domain containing protein 1)
- RUNX1 (RUNX family transcription factor 1)
- ITGA2 (integrin subunit alpha 2)
- PTK2 (protein tyrosine kinase 2)
- MSN (moesin)
- MACF1 (microtubule actin crosslinking factor 1)
- PTPN14 (protein tyrosine phosphatase non-receptor type 14)
- JARID2 (jumonji and AT-rich interaction domain containing 2)
- PKM (pyruvate kinase M1/2)
- TANC2 (tetratricopeptide repeat, ankyrin repeat and coiled-coil containing 2)
- NCOR2 (nuclear receptor corepressor 2)
- RAI14 (retinoic acid induced 14)
- TPM3 (tropomyosin 3)
- RFX8 (regulatory factor X8)
- IGFBP3 (insulin like growth factor binding protein 3)
- FLNB (filamin B)
- SLC2A3 (solute carrier family 2 member 3)
- AKT3 (AKT serine/threonine kinase 3)
- DNMBP (dynamin binding protein)
- AFF3 (ALF transcription elongation factor 3)
- ENO1 (enolase 1)
- CLIC4 (CLIC family member 4)
- DOCK5 (dedicator of cytokinesis 5)
- ATXN1 (ataxin 1)
- IGF2BP2 (insulin like growth factor 2 mRNA binding protein 2)
- LRRFIP1 (LRR binding FLII interacting protein 1)
- ASAP2 (ArfGAP with SH3 domain, ankyrin repeat and PH domain 2)
- YWHAZ (tyrosine 3-monooxygenase/tryptophan 5-monooxygenase activation protein zeta)
- GRB10 (growth factor receptor bound protein 10)
- ZNF638 (zinc finger protein 638)
- PCBP3 (poly(rC) binding protein 3)
- PRKCA (protein kinase C alpha)
- HSPA8 (heat shock protein family A (Hsp70) member 8)
- MLPH (melanophilin)
- TAC4 (tachykinin precursor 4)
- MAP1B (microtubule associated protein 1B)
- FAM13A (family with sequence similarity 13 member A)
- PRELID2 (PRELI domain containing 2)
- KTN1 (kinectin 1)
- TNS1 (tensin 1)
- NIBAN2 (niban apoptosis regulator 2)
- RHBDF2 (rhomboid 5 homolog 2)
- SVIL (supervillin)
- SPTBN1 (spectrin beta, non-erythrocytic 1)
- USP34 (ubiquitin specific peptidase 34)
- KPNA4 (karyopherin subunit alpha 4)
- VEGFC (vascular endothelial growth factor C)
- MYCBP2 (MYC binding protein 2)
- MAGI2 (membrane associated guanylate kinase, WW and PDZ domain containing 2)
- ANKRD11 (ankyrin repeat domain 11)
- KDM2A (lysine demethylase 2A)
- NPM1 (nucleophosmin 1)
- SET (SET nuclear proto-oncogene)
- MTSS1 (MTSS I-BAR domain containing 1)
- RIN2 (Ras and Rab interactor 2)
- SHB (SH2 domain containing adaptor protein B)
- NALF1 (NALCN channel auxiliary factor 1)
- IMMP2L (inner mitochondrial membrane peptidase subunit 2)
- RPL3 (ribosomal protein L3)
- BNIP3L (BCL2 interacting protein 3 like)
- RPS6 (ribosomal protein S6)
- PHLDA1 (pleckstrin homology like domain family A member 1)
- YEATS2 (YEATS domain containing 2)
- APLP2 (amyloid beta precursor like protein 2)
- EGFR (epidermal growth factor receptor)
- DIP2C (DIP2 acetate--CoA ligase C (putative))
- SPOCK1 (SPARC (osteonectin), cwcv and kazal like domains proteoglycan 1)

Decreased expression (100):
GAPDH, TMSB10, SERPINE1, FN1, HSPA5, ACTG1, PTMA, IGF2, VCL, VIM, TPT1, LOX, MYL12A, COL6A2, TGFBI, CXCL8, EGR1, TNNC1, TM4SF1, ARL6IP1, IER3, CALM1, NECTIN2, GNB1, RPL35A,
COL1A1, S100A10, RPL34, LOC112694756, HDLBP, TMEM263, SPAG9, IGFBP4, FLNA, TUBB, RRBP1, OSMR, NUCKS1, RAD21, FTL, CAVIN1, RPS24, SLC16A3, SCLT1, ARF1, RPS19, NABP1, BTG1, PDLIM5, WDR45B,
RBMS3, CENPE, H3-3B, MORF4L2, SCD, PIK3C2A, PALLD, GLG1, RPLP2, CCNI, TMED9, MT2A, SEC24D, FSTL1, SEC31A, ELL2, POLR2A, HSP90B1, AP3B1, LAMB3, RPS21, RAP1B, TPX2, INHBA, LCORL,
RPL32, NAMPT, MT1X, MAPK8, P4HA2, SGO2, KIRREL3, COPB1, TMEM158, RAB7A, RPLP1, ASTN2, ENPP1, COPB2, KDM3A, NUP98, CD109, MAP3K2, APOLD1, GOLT1B, RPS13, LMNA, PPP1R10, RPL6, GANAB
